Gene set: MAST4 knockdown 96h PC3
Species: Homo sapiens
Database: Enrichr library L1000 Kinase and GPCR Perturbations
Set type: genes differentially expressed after knockdown, knockout, mutation or overexpression of the named gene
Resource: https://clue.io/

Up-regulated or higher (300):
ABCB8, ACOX1, ACTG1, ADAM29, AIRE, ALDH1L1, ALDH2, ANKH, ARHGDIG, ARHGEF15, ARHGEF38, ARNT, ASF1A, ASIC3, ATP1A3, BAZ1B, BCORL1, BLVRA, BMP10, BMP3, BNIP2, BRAF, BRF1, BTNL2, CADM3,
CAMKK2, CAMKV, CASP2, CASS4, CATSPERB, CBLB, CBX2, CBX4, CC2D2B, CCDC40, CCDC85B, CCDC92, CCKAR, CDO1, CDON, CDS1, CEACAM1, CEP131, CETN1, CHD2, CHRM4, CHRNA1, CHRND, CIB2, CNGB1,
CNOT6, CNTNAP2, COL16A1, COL4A3, COQ8B, CPA4, CTAGE9, CTRL, CYBC1, CYP39A1, CYSLTR1, DALRD3, DCAKD, DDIT4, DDO, DHX57, DLG2, DNAAF2, DOP1B, DYRK1B, EAPP, ELAC1, ELOVL5, EP400, EPB41L4A-DT,
EPN3, EYA3, FAF2, FAM120C, FAM215A, FASN, FASTK, FDFT1, FETUB, FLJ20712, FOXD3, FOXJ2, GABRR2, GAP43, GDI2, GLOD4, GNL2, GPNMB, GPRC5D, GZMM, H2BC7, HES2, HMGN1, HOXA2, HOXC11,
HSBP1, HSPB2, HTR4, HYAL1, INCENP, INTS1, IP6K2, IRF2BP1, JPH2, KCNK12, KIF20A, KLHL1, KPNA2, KRTAP4-7, LAMA4, LILRA5, LIMD2, LINC00115, LOC145678, LOC646934, LOC729164, LPCAT1, LRIT1, LRP3, LRRC42,
LUZP2, LUZP4, LZTS1, MAMLD1, MAPK13, MAPK9, MC5R, MCCC2, MED12, MGRN1, MINDY1, MLXIP, MORF4L1, MPIG6B, MRPL41, MSI1, MSRB1, MTPAP, MYBBP1A, MYBL2, MYT1, NAP1L1, NDRG3, NDST1, NDUFA10,
NFKB1, NOCT, NOD1, NPAS2, NPIPB3, NSD1, NTRK2, OAS1, OAZ3, OR10C1, OR10H3, OR2J3, OR7C2, OR7E19P, PAQR4, PARP3, PARVB, PCDHA10, PDCD6, PDE1C, PDE4C, PDE7B, PDGFA, PEX11A, PFKFB4,
PHAF1, PIP4K2A, PLA2R1, PLAG1, PLEKHB1, PLXNB3, POLR3B, POU2F2, POU3F3, PPCDC, PPFIA2, PPIL2, PPP1R3A, PRIM2, PRKAG2, PRKCB, PRO2964, PRPF39, PRR4, PSMA6, PTPRN2, RAB40C, RAD52, RAP1GAP, RBBP5,
RBM26, RBP3, RELA, REST, RFX1, RIPOR1, RPA4, RPL17, RPL24, RPL27A, RPL3, RPL37, RPL4, RPL6, RPLP2, RPS20, RPS27A, RRN3P1, RSPH14, RYR2, SARDH, SBNO1, SCAND2P, SCN1A, SFRP5,
SIPA1L1, SKA1, SLC22A11, SLC24A2, SLC35C1, SLC6A7, SLC7A4, SMARCB1, SMO, SMR3A, SP110, SPAG5, SPDEF, SPINT1, SPP1, SPTBN2, SRD5A3, SREK1IP1, SRGAP3, SSTR3, STAM2, SYNGR3, SYNRG, SYT12, TAF6L,
TAS2R7, TBC1D2B, TBC1D8B, TBP, TBX2, TFPI, TGM2, THRB, TK2, TKFC, TMBIM6, TMEM165, TMEM258, TMF1, TNKS2, TNNI2, TNRC6B, TNXB, TPSG1, TRIM27, TRIM52, TUB, TWF2, UBC, ULBP1,
UNC5C, USP1, USP7, UTY, VPS13D, VPS37A, VRK1, WDR48, WIZ, YLPM1, ZC3H7B, ZKSCAN1, ZNF142, ZNF155, ZNF205, ZNF280B, ZNF440, ZNF446, ZNF480, ZNF549, ZNF589, ZNF665, ZNF749, ZNF84, ZSCAN5A

Down-regulated or lower (300):
ACAT2, ADAM22, ADAMTS12, ADAMTSL2, ADGRD2, ADORA1, AMDHD2, AMOT, ANKLE2, ANXA2P1, APBB1IP, API5, ARID5A, ARMC8, ARPP19, ATAD2B, ATF2, ATOSB, ATP1B4, ATP6V0A2, ATP6V1D, BAD, BAZ2A, BMP1, BPESC1,
BTBD8, BTC, C13ORF41, C2CD5, C2orf72, CA6, CABP2, CALB1, CAPZA2, CASP10, CC2D1A, CCL8, CCNB2, CD320, CDC42SE1, CDK7, CDK8, CENPM, CEP57, CHODL, CIITA, CLCA3P, CLDN6, CLK2, COPS2,
CPN2, CPVL, CRADD, CRX, CUTC, CYFIP1, DAD1, DDOST, DEDD, DENND2A, DLX4, DNAJC24, DNMT1, DONSON, DOP1A, DUSP14, DVL3, ECD, EDEM2, EFCAB14, EMC6, EMILIN2, ENOPH1, EPB41L4B, ERCC1,
ERLIN1, ETNK1, EXOSC1, EXTL3, EZH2, FBXL8, FBXW10B, FDPS, FGF23, FHL2, FKBP15, FNBP1L, FOLR2, FRMPD4, FUZ, FYCO1, GALNT8, GMPR2, GNAI3, GNAS, GNAT1, GNGT1, GORASP1, GPR85, GRM6,
GUCY2D, GYS2, GZMA, H2AC15, H3C12, H4C1, HESX1, HIF1AN, HILPDA, HLA-DMA, HPRT1, HPS1, HRH4, ICAM1, IFNA10, IFNA5, IFNW1, IGFBP4, IHH, ING4, INSRR, ITGAE, KCND2, KCNH6, KLHDC10,
KLHL22, KLK15, KRIT1, LAIR1, LDAH, LDHB, LGALS3BP, LHX5, LINC00474, LINC00837, LOC100127886, LRP10, LRP5, LRRC2, LYZL6, MAP2K7, MAPK11, MDFI, MED14, MGC2889, MIR622, MISP, MMP14, MMS19, MORC1,
MRPS14, MRPS16, MRPS2, MSC, NDUFAF4, NDUFAF5, NECAP1, NEK3, NELFCD, NIN, NIT1, NLRP1, NME3, NOL6, NOP56, NPAS3, NPHP1, NPHS1, NR2E3, NR2F6, NT5DC2, NT5DC3, NUDT4, NUP85, OCLM,
OR1A1, OR2J2, OR7E24, ORMDL2, P2RY1, P3H1, PARD6A, PAX2, PBOV1, PCDH11X, PCDH11Y, PCIF1, PCSK6, PDC, PDE6C, PEMT, PFDN1, PFKFB3, PGAP6, PHKA1, PIK3C3, PIN1, PIN4, PKDREJ, POLG2,
PPBPP2, PPP1R26, PPP3CB, PRDM5, PRKCI, PSMD2, PYHIN1, RAD51B, RALGAPB, RASA3, RC3H2, REX1BD, RFC1, RFC2, RHEB, RNASEH2B, RND1, RND3, RNFT1, ROBO4, RPF1, RPL10, RPL9, RPS27, RPS28,
RPS3, RPSA, RPUSD2, RUFY3, SACM1L, SEC31B, SEL1L, SEM1, SEPHS1, SERPINI2, SETD2, SGF29, SGSM2, SKIC3, SLC31A2, SLC35A3, SLC35B1, SLC39A1, SLC67A2, SMARCA2, SMC1A, SMC4, SMYD2, SNAPC4, SOX14,
SOX30, SPAG16, SPAM1, SPRYD7, SRPRA, STAMBPL1, STUB1, SULT1C2, SUPT3H, SYCP1, TAF5, TAS2R13, TBXA2R, TGFB1, THADA, THOP1, TIMP1, TLK2, TMEM8B, TNFRSF10B, TOP3A, TRAM2, TRO, TRRAP, TSPAN4,
TTTY2, UBE3A, UBE3B, UBE3C, UQCC1, URB2, USP27X, USP8, USP9X, VENTX, VIPR2, VPS33A, WAC, WASHC5, XPO4, YIF1B, ZFP2, ZFTRAF1, ZIC4, ZNF234, ZNF415, ZNF507, ZNF675, ZNF688, ZSCAN32
